Organism: Homo sapiens
Source: Harmonizome dataset LINCS L1000 CMAP Signatures of Differentially Expressed Genes for Small Molecules
Set type: small molecule perturbation
Association: gene-small molecule associations by differential expression of gene following small molecule perturbation
Measurement: gene expression by L1000 assay

Increased expression (38):
MMP1, C2CD2, CYBRD1, FAM171A1, MDFIC, EIF1AY, CXCL2, ITM2A, MOK, IGFBP2, ADGRE5, TSPAN8, CYFIP2, SPARC, 1060P11.3, CCL20, TFPI2, EIF5A, IFITM1, VCAM1, FOXO4, GSTP1, C7, RGS2, PRAME,
MARCO, SERPINE2, ACP5, SORD, SRPX, DDX3Y, RPS4Y1, AP2B1, NT5E, EGFR, AKR1B1, BCHE, SHC1

Decreased expression (47):
GATA3, IER5, ZEB1, AURKA, TFAP2C, SMAD3, WEE1, MAFF, CDC20, EIF5, PLK2, BAG5, ZNF217, SCGB2A2, XIST, SUV39H1, RRM2, BCL6, PMP22, CCNF, ADM, CDCA4, IER2, ZFP36L2, DNAJB1,
NET1, MMP7, CCNE2, MARCKS, PDE4B, DKK1, CLU, PPM1D, TIMM9, USP1, JADE2, FABP5, JMJD6, NEDD9, TASOR2, ARID4B, CALML5, FRAT2, KRT23, PARP2, CDC25A, NFIL3

Gene set: BRD-K87909389_alvocidib_MCF7_3_h_0.04_um
